Set: CPC006 HA1E 24H-gw 843682x-10.0
Species: Homo sapiens
Database: Enrichr library LINCS L1000 Chem Pert
Set type: genes differentially expressed after treatment with a drug or compound
Resource: https://clue.io/

Up-regulated or higher (79):
- AAK1 (AP2 associated kinase 1)
- ABHD2 (abhydrolase domain containing 2, acylglycerol lipase)
- ACTL7A (actin like 7A)
- ADAM12 (ADAM metallopeptidase domain 12)
- AGL (amylo-alpha-1,6-glucosidase and 4-alpha-glucanotransferase)
- AGRN (agrin)
- AHCYL2 (adenosylhomocysteinase like 2)
- AP1S1 (adaptor related protein complex 1 subunit sigma 1)
- ATP1B1 (ATPase Na+/K+ transporting subunit beta 1)
- BHLHE40 (basic helix-loop-helix family member e40)
- BRCA2 (BRCA2 DNA repair associated)
- BRD3OS (BRD3 opposite strand)
- CA4 (carbonic anhydrase 4)
- CASP1 (caspase 1)
- CCND2 (cyclin D2)
- CDH3 (cadherin 3)
- CEP104 (centrosomal protein 104)
- CEP76 (centrosomal protein 76)
- COL8A2 (collagen type VIII alpha 2 chain)
- DNMT1 (DNA methyltransferase 1)
- DTNA (dystrobrevin alpha)
- DTNB (dystrobrevin beta)
- EI24 (EI24 autophagy associated transmembrane protein)
- EIF2B3 (eukaryotic translation initiation factor 2B subunit gamma)
- ENDOU (endonuclease, poly(U) specific)
- EPHA3 (EPH receptor A3)
- EPHX2 (epoxide hydrolase 2)
- FNBP1 (formin binding protein 1)
- GRID2 (glutamate ionotropic receptor delta type subunit 2)
- HAVCR1 (hepatitis A virus cellular receptor 1)
- HDAC6 (histone deacetylase 6)
- IDS (iduronate 2-sulfatase)
- IGHM (immunoglobulin heavy constant mu)
- IL13RA1 (interleukin 13 receptor subunit alpha 1)
- IMPG1 (interphotoreceptor matrix proteoglycan 1)
- INO80B (INO80 complex subunit B)
- IPO7 (importin 7)
- ITGA2B (integrin subunit alpha 2b)
- ITGA7 (integrin subunit alpha 7)
- ITSN1 (intersectin 1)
- KATNA1 (katanin catalytic subunit A1)
- KIAA0753 (KIAA0753)
- KIF22 (kinesin family member 22)
- KRT4 (keratin 4)
- LDLRAP1 (low density lipoprotein receptor adaptor protein 1)
- LINC01565 (long independently transcribed non-coding RNA 1565)
- LMO4 (LIM domain only 4)
- MTCL1 (microtubule crosslinking factor 1)
- MTHFD2 (methylenetetrahydrofolate dehydrogenase (NADP+ dependent) 2, methenyltetrahydrofolate cyclohydrolase)
- NIPSNAP1 (nipsnap homolog 1)
- NR2E3 (nuclear receptor subfamily 2 group E member 3)
- ODR4 (odr-4 GPCR localization factor homolog)
- OGT (O-linked N-acetylglucosamine (GlcNAc) transferase)
- P4HA2 (prolyl 4-hydroxylase subunit alpha 2)
- PGAM1 (phosphoglycerate mutase 1)
- PMS2P3 (PMS1 homolog 2, mismatch repair system component pseudogene 3)
- PPP1R14B (protein phosphatase 1 regulatory inhibitor subunit 14B)
- PRPF18 (pre-mRNA processing factor 18)
- PTMA (prothymosin alpha)
- PVR (PVR cell adhesion molecule)
- RAD50 (RAD50 double strand break repair protein)
- RBKS (ribokinase)
- RBM42 (RNA binding motif protein 42)
- SEC63 (SEC63 protein translocation regulator)
- SYNRG (synergin gamma)
- TBC1D1 (TBC1 domain family member 1)
- TGFB2 (transforming growth factor beta 2)
- TIMM9 (translocase of inner mitochondrial membrane 9)
- TJAP1 (tight junction associated protein 1)
- TLL2 (tolloid like 2)
- UBR7 (ubiquitin protein ligase E3 component n-recognin 7)
- UCP3 (uncoupling protein 3)
- WASHC4 (WASH complex subunit 4)
- ZNF512B (zinc finger protein 512B)
- ZNHIT3 (zinc finger HIT-type containing 3)
- ZRSR2 (zinc finger CCCH-type, RNA binding motif and serine/arginine rich 2)
- ZSCAN12 (zinc finger and SCAN domain containing 12)
- ZXDB (zinc finger X-linked duplicated B)
- ZXDC (ZXD family zinc finger C)

Down-regulated or lower (127):
- DCK (deoxycytidine kinase)
- DNAJC9 (DnaJ heat shock protein family (Hsp40) member C9)
- PSMG1 (proteasome assembly chaperone 1)
- DHRS12 (dehydrogenase/reductase 12)
- ACTR5 (actin related protein 5)
- GRM1 (glutamate metabotropic receptor 1)
- TMED10 (transmembrane p24 trafficking protein 10)
- GNAI3 (G protein subunit alpha i3)
- FXR1 (FMR1 autosomal homolog 1)
- CLEC5A (C-type lectin domain containing 5A)
- ELOVL6 (ELOVL fatty acid elongase 6)
- COLGALT2 (collagen beta(1-O)galactosyltransferase 2)
- ARID5B (AT-rich interaction domain 5B)
- IGFBP1 (insulin like growth factor binding protein 1)
- ADRB2 (adrenoceptor beta 2)
- CNOT8 (CCR4-NOT transcription complex subunit 8)
- NKAPD1 (NKAP domain containing 1)
- ATG5 (autophagy related 5)
- IL16 (interleukin 16)
- PPIA (peptidylprolyl isomerase A)
- FAIM (Fas apoptotic inhibitory molecule)
- ACO2 (aconitase 2)
- GM2A (ganglioside GM2 activator)
- FNDC4 (fibronectin type III domain containing 4)
- LBR (lamin B receptor)
- GHR (growth hormone receptor)
- ARHGAP28 (Rho GTPase activating protein 28)
- EGFR (epidermal growth factor receptor)
- TSPAN3 (tetraspanin 3)
- TP53BP1 (tumor protein p53 binding protein 1)
- CCL18 (C-C motif chemokine ligand 18)
- NR2F6 (nuclear receptor subfamily 2 group F member 6)
- BRCA2 (BRCA2 DNA repair associated)
- GGA2 (golgi associated, gamma adaptin ear containing, ARF binding protein 2)
- TM9SF3 (transmembrane 9 superfamily member 3)
- GNA11 (G protein subunit alpha 11)
- FOXO1 (forkhead box O1)
- DYRK1B (dual specificity tyrosine phosphorylation regulated kinase 1B)
- GAPDH (glyceraldehyde-3-phosphate dehydrogenase)
- LYRM1 (LYR motif containing 1)
- GH1 (growth hormone 1)
- PPFIBP2 (PPFIB scaffold protein 2)
- APC2 (APC regulator of Wnt signaling pathway 2)
- DHX9 (DExH-box helicase 9)
- GRM4 (glutamate metabotropic receptor 4)
- GMNN (geminin DNA replication inhibitor)
- DUSP4 (dual specificity phosphatase 4)
- HEBP1 (heme binding protein 1)
- ABCD1 (ATP binding cassette subfamily D member 1)
- AP3S2 (adaptor related protein complex 3 subunit sigma 2)
- CD6 (CD6 molecule)
- CD7 (CD7 molecule)
- AKT1 (AKT serine/threonine kinase 1)
- NOTCH1 (notch receptor 1)
- EPB41L1 (erythrocyte membrane protein band 4.1 like 1)
- GNAT1 (G protein subunit alpha transducin 1)
- GBE1 (1,4-alpha-glucan branching enzyme 1)
- NIBAN1 (niban apoptosis regulator 1)
- PGGHG (protein-glucosylgalactosylhydroxylysine glucosidase)
- ADD3 (adducin 3)
- HLF (HLF transcription factor, PAR bZIP family member)
- NUP133 (nucleoporin 133)
- BUB1 (BUB1 mitotic checkpoint serine/threonine kinase)
- REX1BD (required for excision 1-B domain containing)
- SPAG7 (sperm associated antigen 7)
- ELAVL4 (ELAV like RNA binding protein 4)
- WIPI1 (WD repeat domain, phosphoinositide interacting 1)
- NPHP4 (nephrocystin 4)
- CUL5 (cullin 5)
- AKR1C1 (aldo-keto reductase family 1 member C1)
- CBFA2T2 (CBFA2/RUNX1 partner transcriptional co-repressor 2)
- DUSP3 (dual specificity phosphatase 3)
- ATP6V1F (ATPase H+ transporting V1 subunit F)
- PSMD9 (proteasome 26S subunit, non-ATPase 9)
- CRB1 (crumbs cell polarity complex component 1)
- CASKIN2 (CASK interacting protein 2)
- CDH8 (cadherin 8)
- CDKL3 (cyclin dependent kinase like 3)
- TBC1D31 (TBC1 domain family member 31)
- CALR (calreticulin)
- TGFBR2 (transforming growth factor beta receptor 2)
- ASGR2 (asialoglycoprotein receptor 2)
- CCNC (cyclin C)
- CSPG4 (chondroitin sulfate proteoglycan 4)
- BNC2 (basonuclin zinc finger protein 2)
- ADAM20 (ADAM metallopeptidase domain 20)
- CA12 (carbonic anhydrase 12)
- CCDC91 (coiled-coil domain containing 91)
- CALM1 (calmodulin 1)
- APOC4 (apolipoprotein C4)
- COPB2 (coat protein complex I subunit beta 2)
- CDK2 (cyclin dependent kinase 2)
- EGOT (eosinophil granule ontogeny transcript)
- ATP8A1 (ATPase phospholipid transporting 8A1)
- CEP135 (centrosomal protein 135)
- AMACR (alpha-methylacyl-CoA racemase)
- BORA (BORA aurora kinase A activator)
- MCOLN1 (mucolipin TRP cation channel 1)
- ABCC3 (ATP binding cassette subfamily C member 3)
- CALCRL (calcitonin receptor like receptor)
- AGBL2 (AGBL carboxypeptidase 2)
- NT5DC2 (5'-nucleotidase domain containing 2)
- NAXD (NAD(P)HX dehydratase)
- BIRC2 (baculoviral IAP repeat containing 2)
- MAPKAPK2 (MAPK activated protein kinase 2)
- PNLIPRP2 (pancreatic lipase related protein 2 (gene/pseudogene))
- CYP2A7 (cytochrome P450 family 2 subfamily A member 7)
- STIMATE (STIM activating enhancer)
- CNOT3 (CCR4-NOT transcription complex subunit 3)
- ACRV1 (acrosomal vesicle protein 1)
- TIPARP (TCDD inducible poly(ADP-ribose) polymerase)
- RADX (RPA1 related single stranded DNA binding protein, X-linked)
- AKTIP (AKT interacting protein)
- HLTF (helicase like transcription factor)
- MYL9 (myosin light chain 9)
- ST3GAL5 (ST3 beta-galactoside alpha-2,3-sialyltransferase 5)
- C14orf93 (chromosome 14 open reading frame 93)
- GADD45B (growth arrest and DNA damage inducible beta)
- XBP1 (X-box binding protein 1)
- FBXL12 (F-box and leucine rich repeat protein 12)
- ASPH (aspartate beta-hydroxylase)
- RECK (reversion inducing cysteine rich protein with kazal motifs)
- LRRC41 (leucine rich repeat containing 41)
- DSG2 (desmoglein 2)
- IQGAP1 (IQ motif containing GTPase activating protein 1)
- SHB (SH2 domain containing adaptor protein B)
- ADCY2 (adenylate cyclase 2)
